Organism: Homo sapiens
Source: Harmonizome dataset LINCS L1000 CMAP Signatures of Differentially Expressed Genes for Small Molecules
Set type: small molecule perturbation
Association: gene-small molecule associations by differential expression of gene following small molecule perturbation
Measurement: gene expression by L1000 assay

Increased expression (151):
GALE, TRIM22, GOLGA8A, DGKA, NPDC1, KLF5, GPR87, SESN1, KCNJ2, TP63, LY6D, LCP1, S100A2, TGFA, COL4A5, CYFIP2, SAT1, DDR1, CASK, SDC4, PSTPIP2, ASCC3, KRT1, LYPD3, ACO2,
1060P11.3, LRRN3, CXCL14, PDLIM1, KRT15, BTG2, HSPA4L, INPP1, IKBKE, S100A11, DHRS7, HLA-B, IFI44L, LIMK2, HLA-G, MICALL1, GSN, FDXR, RPS6KA1, DST, STAT1, CDKN1A, MYO6, XIST, MTSS1,
TMEM259, CAMK2N1, LGALS3BP, KRT16, DDB2, GSDME, BLCAP, HLA-C, RUNX3, GPC1, PTP4A1, GSAP, WSB1, TBC1D9, SYNM, SLC20A1, PLAU, KRT14, MME, PHLDA3, RAC2, CES2, COL7A1, ITGB4, CTSC,
TNFRSF10B, DSG3, DUSP14, CLCA2, MKNK1, IL13RA2, GDF15, CALML3, HLA-F, TXNIP, TIMP1, FAS, NR1H2, DERA, GALC, TNFSF4, CXCL13, KRT5, GADD45A, TNFSF10, JAG1, CASP1, SEL1L3, RAB38, GOLGA8B,
PMAIP1, CD9, TIGAR, MDM2, FCGBP, ANPEP, HLA-DQA1, SERPINB5, IER5, SOX9, ASPH, IFI6, IL1A, PLXNB2, IL1B, HLA-DPA1, TOX3, ZMAT3, CA2, CCND2, TENT5A, FUCA1, CCND1, SHC1, BEX4,
THBD, PTN, IFI27, CSTA, IRF9, KRT6A, SPRR1B, PPL, XPC, RPS27L, RETREG1, EGFR, DSP, SCPEP1, PERP, ATF3, CDH3, HLA-A, KRT17, NDRG2, DLK1, KRT6B, BAX, DENND2D, HSPB8,
AREG

Decreased expression (113):
- DLGAP5 (DLG associated protein 5)
- HOXC6 (homeobox C6)
- PBK (PDZ binding kinase)
- PRC1 (protein regulator of cytokinesis 1)
- PRKD3 (protein kinase D3)
- ARL6IP1 (ARL6 interacting reticulophagy regulator 1)
- PLK1 (polo like kinase 1)
- CKS2 (CDC28 protein kinase regulatory subunit 2)
- DCN (decorin)
- MGP (matrix Gla protein)
- CENPE (centromere protein E)
- HOXA10 (homeobox A10)
- PTTG1 (PTTG1 regulator of sister chromatid separation, securin)
- AURKA (aurora kinase A)
- HJURP (Holliday junction recognition protein)
- KIF23 (kinesin family member 23)
- SLC35F2 (solute carrier family 35 member F2)
- CXCL5 (C-X-C motif chemokine ligand 5)
- KIF20A (kinesin family member 20A)
- UBE2C (ubiquitin conjugating enzyme E2 C)
- PODXL (podocalyxin like)
- QPRT (quinolinate phosphoribosyltransferase)
- ASPM (assembly factor for spindle microtubules)
- H2AZ2 (H2A.Z variant histone 2)
- CRISPLD2 (cysteine rich secretory protein LCCL domain containing 2)
- GTSE1 (G2 and S-phase expressed 1)
- BIRC5 (baculoviral IAP repeat containing 5)
- ZNF423 (zinc finger protein 423)
- CCNB1 (cyclin B1)
- VCAN (versican)
- CBR3 (carbonyl reductase 3)
- HMGB2 (high mobility group box 2)
- CHI3L1 (chitinase 3 like 1)
- CRISP3 (cysteine rich secretory protein 3)
- CEP55 (centrosomal protein 55)
- CENPF (centromere protein F)
- IGF2BP3 (insulin like growth factor 2 mRNA binding protein 3)
- CDC20 (cell division cycle 20)
- ANP32E (acidic nuclear phosphoprotein 32 family member E)
- TCF4 (transcription factor 4)
- ALCAM (activated leukocyte cell adhesion molecule)
- SLC19A2 (solute carrier family 19 member 2)
- KPNA2 (karyopherin subunit alpha 2)
- GNPTAB (N-acetylglucosamine-1-phosphate transferase subunits alpha and beta)
- SPC25 (SPC25 component of NDC80 kinetochore complex)
- VAT1 (vesicle amine transport 1)
- EIF4G1 (eukaryotic translation initiation factor 4 gamma 1)
- HMMR (hyaluronan mediated motility receptor)
- SEPHS1 (selenophosphate synthetase 1)
- AKAP12 (A-kinase anchoring protein 12)
- SATB1 (SATB homeobox 1)
- ALDH1A2 (aldehyde dehydrogenase 1 family member A2)
- NCAPG (non-SMC condensin I complex subunit G)
- NNMT (nicotinamide N-methyltransferase)
- KIF18A (kinesin family member 18A)
- LOC100505650
- CENPN (centromere protein N)
- BUB1 (BUB1 mitotic checkpoint serine/threonine kinase)
- COL1A2 (collagen type I alpha 2 chain)
- MSLN (mesothelin)
- NAP1L1 (nucleosome assembly protein 1 like 1)
- TBL1XR1 (TBL1X/Y related 1)
- KIF14 (kinesin family member 14)
- CENPA (centromere protein A)
- LAMP5 (lysosome associated membrane protein 5)
- KIF11 (kinesin family member 11)
- C4BPA (complement component 4 binding protein alpha)
- GAL (galanin and GMAP prepropeptide)
- OIP5 (Opa interacting protein 5)
- CDCA3 (cell division cycle associated 3)
- PECAM1 (platelet and endothelial cell adhesion molecule 1)
- INSIG1 (insulin induced gene 1)
- POLR2I (RNA polymerase II subunit I)
- LDLR (low density lipoprotein receptor)
- CXCL12 (C-X-C motif chemokine ligand 12)
- TNFAIP6 (TNF alpha induced protein 6)
- DDAH2 (DDAH family member 2, ADMA-independent)
- CCNB2 (cyclin B2)
- TTK (TTK protein kinase)
- TNS1 (tensin 1)
- NDC80 (NDC80 kinetochore complex component)
- MSH6 (mutS homolog 6)
- GPC3 (glypican 3)
- BGN (biglycan)
- IGFBP4 (insulin like growth factor binding protein 4)
- CA12 (carbonic anhydrase 12)
- ZHX2 (zinc fingers and homeoboxes 2)
- CCNF (cyclin F)
- TBL1X (transducin beta like 1 X-linked)
- LEPR (leptin receptor)
- PTMA (prothymosin alpha)
- TPX2 (TPX2 microtubule nucleation factor)
- MYC (MYC proto-oncogene, bHLH transcription factor)
- HOPX (HOP homeobox)
- CYP1B1 (cytochrome P450 family 1 subfamily B member 1)
- KIF18B (kinesin family member 18B)
- CEMIP (cell migration inducing hyaluronidase 1)
- NQO1 (NAD(P)H quinone dehydrogenase 1)
- CCL2 (C-C motif chemokine ligand 2)
- HMGB3 (high mobility group box 3)
- MKI67 (marker of proliferation Ki-67)
- ITGBL1 (integrin subunit beta like 1)
- PSPH (phosphoserine phosphatase)
- UBE2S (ubiquitin conjugating enzyme E2 S)
- LDB2 (LIM domain binding 2)
- PSRC1 (proline and serine rich coiled-coil 1)
- CDKN3 (cyclin dependent kinase inhibitor 3)
- PIMREG (PICALM interacting mitotic regulator)
- TACC3 (transforming acidic coiled-coil containing protein 3)
- ST3GAL5 (ST3 beta-galactoside alpha-2,3-sialyltransferase 5)
- ADGRG6 (adhesion G protein-coupled receptor G6)
- CCNA2 (cyclin A2)
- AEBP1 (AE binding protein 1)

Gene set: BRD-K21680192_mitoxantrone_HA1E_24_h_0.04_um
